# GSE168797 4 V 0 CANNABIDIOL HUMAN

Organism: Homo sapiens
Source: Enrichr library RummaGEO DrugPerturbations 2025
Set type: genes differentially expressed after treatment with a drug or compound
Resource: https://rummageo.com/

Up-regulated or higher (334):
ABLIM3, ADAM17, ADGRF4, ADM2, ADRB2, AK4, AKR1C1, ALG2, AMPD3, ANKRD10, ANO10, AQP12B, ARF4, ARFGEF3, ARHGAP31, ASNS, ATG12, ATG13, ATOSB, ATP6V0A1, ATP6V1D, ATP8B2, ATP9A, ATXN1, AZIN2,
B3GNT5, BAHD1, BBS12, BEX2, BEX4, BLOC1S2, BNIP5, C1orf94, C1QTNF4, C2CD4B, CA5A, CACNA1S, CALR, CAMLG, CANX, CBY3, CCDC71L, CCL18, CCL26, CD276, CD300A, CD68, CDK2AP2, CDYL, CERT1,
CFH, CHIC2, CHPF2, CHST11, CKAP4, CLCN7, CLINT1, CLMP, CLU, CLVS2, CNBP, CNOT4, CNTFR, COL6A2, COL6A5, CORO2B, COXFA4L3, CPA1, CPT1A, CREB3L2, CREB3L4, CRELD1, CRELD2, CRYAB, CSTB,
CTSL, CXCL2, DCUN1D3, DDIT3, DENND4A, DHDDS, DLGAP4, DNAJB11, DNAJB9, DNTTIP2, DUSP5, ECPAS, EDA2R, EDEM1, EEIG1, EIF2A, EML2, EREG, ERP44, ERRFI1, ETV5, FA2H, FAM219A, FAM90A26, FBXL20,
FBXO6, FGD6, FMNL2, FRMD8, GABARAPL1, GALNT12, GARRE1, GCNT3, GFPT1, GFPT2, GIPR, GNPDA1, GOLGA3, GOLGA4, GOLGA7B, GPR137B, GRINA, GSTM5, HDAC9, HERPUD1, HM13, HSP90B1, HSPA5, HYOU1, IBTK,
IFITM5, IFNA5, IFNGR2, IGDCC4, IGF2R, IGFBP1, IL32, IL36B, INA, INO80B, IRAK2, ITGA2, ITGA5, ITM2C, ITPRIP, KCMF1, KCNH8, KDM5A, KHDRBS3, KIAA1217, KLF10, KLHL29, KLK6, KLK8, KLK9,
KPRP, KRTAP19-5, LAMB3, LAMC2, LARP1B, LCN2, LDAF1, LHFPL2, LIG4, LONP1, LURAP1L, LZTFL1, MACO1, MANF, MAP1LC3B, MAP3K10, MAPK8IP2, MCTP1, MEF2D, MIA3, MICALL1, MIS12, MOSPD1, MRAS, MRGPRE,
MTHFD2, MTMR14, MTNR1A, NATD1, NCOA3, NDRG1, NDRG4, NEDD4, NFE2L1, NFE2L2, NFKB2, NIBAN1, NLRP5, NME6, NRBF2, NRIP3, NTN4, NUCB2, NXF3, OCLN, OGA, OPTN, OSBPL2, PDIA3, PDIA4,
PDIA5, PDLIM3, PELO, PFDN2, PHLDA1, PIP4K2C, PLAUR, PNLIPRP3, PNRC1, PPIB, PPIF, PPP2R3C, PRKAG2, PRLH, PSMC4, PSMD12, PXMP2, RAB39B, RAB5A, RABGGTB, RAI14, RASSF3, RB1CC1, RELA, RELB,
RESF1, RETSAT, RFFL, RGS6, RHCG, RHOF, RIOK3, RNF10, RNF103, RNF13, RRAD, RRAGB, RRAGC, RRAGD, RRP12, RUFY2, S100P, SALL3, SEC11C, SEC23B, SEC61A1, SEC61G, SEC63, SEL1L, SELENOK,
SELENOM, SELENOS, SERP1, SERPINB8, SERPINE2, SFTPC, SH3KBP1, SIRT7, SKOR2, SLAMF7, SLC10A7, SLC16A6, SLC17A5, SLC1A3, SLC22A10, SLC25A38, SLC33A1, SLC35B1, SLC38A1, SLC39A7, SLC51B, SLC7A13, SLFN5, SMOX, SNX9,
SOWAHC, SPRYD3, SQOR, SQSTM1, SRRM3, SSR1, SSR3, ST3GAL1, ST6GALNAC4, STRIP2, SYVN1, TBL2, TDP2, TERF2IP, TIPARP, TMBIM1, TMEM106A, TMEM156, TMEM86A, TNF, TNFRSF10A, TOM1, TPRX2, TPSD1, TRIM50,
TSLP, TSNARE1, TTC17, TUBE1, TVP23B, TVP23C-CDRT4, UBR4, UBXN1, UFM1, UGCG, UNC5D, UNCX, USO1, VCX3B, VGLL4, WARS1, WIPI1, XIAP, ZFAND5, ZFHX2, ZFYVE1, ZNF165, ZNF222, ZNF26, ZNF268,
ZNF277, ZNF367, ZNF37A, ZNF433, ZNF461, ZNF484, ZNF621, ZSCAN10, ZXDB

Down-regulated or lower (345):
KIF12 PDE1C TUBGCP3 SMC4 ATP5F1A KIFC1 TUBB4B PKP4 TBC1D10B TUBA1B IL11 BCAM PCNT PADI2 RHPN1 IFT122 NEK6 ARAF SUGP2 IQGAP3 SDHA PRKCSH ELOVL2 TIMM13 CAMK1D
KIF18B ALPK2 NUP160 KCNH1 FOXM1 MUC13 HDGF POLR2D CHDH TRAF7 NTRK3 SIN3A PPP1R7 KAT2A ILF2 HNRNPC ADGRE5 SMPD4 MCAM HEXD NDUFS8 WDR82 POLD2 RPL41 HSPA14
CABIN1 SYNPO SRGAP2 CENPF NUP98 SYT13 NUP62 DBNDD2 GPR137 GRB7 PDE3A NEK2 CDK5RAP2 CCNI UBAC2 ATP10A CDC20 NOP56 AMOTL1 CAPNS1 NUSAP1 RPL7A MAGEA2 APOBEC3C MTCL1
MAP4 PTPRG IGSF10 NAGA PIF1 TIMP1 ANXA3 RPL6 C4orf46 LRRC8D WDR1 AKT2 ACACA RHPN2 SMTN TAGLN2 KPNA2 TPX2 ERI3 NME1 MEIOC TRIM6-TRIM34 CCDC88A NT5DC2 LAS1L
PER2 EPB41L2 CDK16 ALG1 ENTPD6 HIGD2A MGAT5B PKDCC MYPN ARAP3 CBX2 TRIM28 IVNS1ABP CORO1A GANAB MRTFB ENO1 MMS19 NPY4R2 NEDD9 PDLIM1 CHD3 FBL RHOV RTCB
IGSF3 COL5A1 IMPDH2 TP53I11 ASRGL1 FAM168A PLXNB1 MUC5AC PDE10A PRAME TM4SF4 C1orf116 TTLL10 CIC POTEF MYORG DPYD CASKIN2 RNF19A EMP3 JMJD8 SPAG5 S100A3 SLC2A3 NRSN2
RNF167 CENPA MRPS14 SPDL1 ADGRB2 PPP2R5D SACK1D CPNE1 CDKN2C MATN2 LARS2 SLC44A2 UBTF COASY FRAS1 CAV1 EFEMP1 MEX3A LAMB1 HERC4 RIMS3 AHCY CDCA3 CCT7 PDLIM2
CALM3 TUBB FARP1 KNL1 COL5A2 NRXN3 SPDEF JADE2 KIF20A DMPK AK2 NDUFA11 ADAM15 AXL CYB561A3 C21orf58 NCAPD2 FBN2 BAAT TRMU ARL6IP1 PRMT1 VTCN1 DTYMK CCDC24
CNTRL PCCB XPO7 FGFR4 FBXO5 AP2B1 KIAA0586 NFIA MISP PLP2 COX6B1 PCED1B LY6E CASTOR2 RHBDL3 YWHAH RUVBL2 SLC39A10 TPM1 CCNF NUP62CL TROAP SNRPB DEPDC7 PIMREG
EXOSC2 CCDC198 TPI1 PALLD FLNA SPECC1L PLD2 CD59 HNRNPA2B1 LMAN2L SMIM29 NISCH ESPL1 STRA6 ZNF185 SAE1 NSD2 ZNF618 SSRP1 ARHGAP1 EDN1 SLC37A4 CAVIN2 CLN6 GALNT2
AKAP1 SRSF3 PHB1 GPRIN2 PMF1-BGLAP PTPRA GTSE1 PRC1 TYRO3 TPM2 XRCC1 VPS72 EHMT2 CCDC85C PHF19 PI4KA LMO4 HEXIM1 CEP15 ECE1 ANLN TFAP2C BUB1 OGDH DHX15
MYH10 MOB3B ACOD1 AP2A2 ILF3 ATP5MC1 TMEM184A COX8A SARS2 UBA1 USP22 PPP2R1B MAGI1 SRSF6 ACY1 PIGO KIF22 DPYSL3 PTPRU IFITM2 DHRS4L2 CDK6 NCALD CCT3 SMARCC2
NCAPG SLIT3 DCAF7 KRT80 PITPNM1 SPATA33 DOCK5 SRR MOK MARCOL PRSS23 COL7A1 SF3B3 TKFC NUP93 ANK1 ARSJ DKK3 KIF23 PRDX5 NCAPD3 PTTG1 SLC4A8 HNRNPL BABAM2
THRA WWC1 RUMY3 PTMS CS MCRS1 LGALS1 NDUFA9 PSME1 BCO1 MRPS21 RNF26 FSTL1 ZMYM3 SLX4 MED24 MYBL1 ARRB2 ECI1 MAP4K2

Study: GSE168797
